# Gene Il-17 Producing Spleen GSE96741 1

Organism: Homo sapiens
Source: Enrichr library RNAseq Automatic GEO Signatures Human
Set type: genes differentially expressed between conditions of a GEO RNA-seq study

Up-regulated or higher (250):
AC007256.5 ADTRP AHCTF1 AHR ANKRD12 ANTXR2 APP ARFGEF1 ARHGAP15 ARHGAP5 ARHGEF6 ATM BLTP3B BNIP3 BTLA C10orf67 CAMSAP1 CAMSAP2 CCDC186 CCL20 CCR4 CCR6 CCSAP CD109 CD200
CD28 CD4 CD40LG CD5 CD59 CDV3 CLINT1 CLN5 CMTM8 COMMD3 CPM CRYBG3 CSF2RB CSGALNACT1 CSGALNACT2 CTLA4 CXCL8 CXCR5 CYLD CYSLTR1 DDHD1 DGKA DGKI DNAH6 DOCK10
DPP4 EIF3A EIF5B ELK3 ELL2 ELMO1 EML4 EMP1 ERO1A ESF1 F5 FAAH2 FAM107B FAM174B FAM184A FAM241A FANK1 FBLN7 FNBP1L FOXP1 FOXP3 FYB1 GALNT4 GAN GAR1
GCNA GEM GK GMFB GPAT3 GRB10 GTF2H2C HEATR1 HIF1A HK2 HMGCS1 HNRNPH1 HNRNPU ICA1 ICOS IFNGR2 IL18R1 IL1R1 IL1R2 IL2 IL21 IL22 IL23R IL26 IL2RA
IL33R IL36R IL6R IL7R INPP4B INPP5F INTS13 IPO11 IQGAP2 IRS2 ISM1 KAT2B KLF5 KTN1 LAPTM4B LDLRAD4 LGALS3 LGALS3BP LHFPL6 LIMA1 LIMS1 LRRC32 LRRC8C LY96 LYAR
MAL MALT1 MAP3K4 MAST4 MB21D2 MCMDC2 MFHAS1 MSH3 MSL2 MTAP N4BP2 NAA15 NABP1 NCOA7 NDC80 NEK3 NET1 NETO2 NLN NOL7 NOPCHAP1 NRARP NRIP1 NUFIP2 NUP58
OTUD1 OTUD4 OTUD6B PAICS PAXBP1 PCBP3 PGM2L1 PHF6 PIK3CB PPIG PPP2R2A PPTC7 PRDM8 PRDX4 PRKCI PXK RAB11FIP1 RAB3GAP1 RAB3IP RANBP17 RAPH1 RASA1 RCAN3 RESF1 RGPD6
RGS2 RHBDD1 RIF1 RNF145 RNMT RPGR RPRD1A RRM2 RSL1D1 SACS SCML1 SEH1L SERINC5 SETX SGPP2 SHISA2 SHLD2 SINHCAF SLAMF1 SLC11A2 SLC20A1P2 SLC36A4 SLC38A1 SMAD1 SMC3
SMC5 SMCHD1 SMCO4 SNAPC1 SNX9 SOCS2 SOD2 SPART SPTY2D1 SRFBP1 SRSF1 STAM STAP1 STAT1 STK24 SYNCRIP TAC1 TBC1D4 TC2N TCAF2 THOC1 TIAM1 TMEM131L TMEM156 TNFAIP8
TNFRSF18 TNFRSF4 TNFSF8 TOR1AIP1 TPTE2P2 TRAV13-1 TRAV9-2 TRBV3-1 TRIP12 TSHZ2 TUT4 TXNRD1 U2SURP USP37 WDR36 WDR43 WDR75 WRN YIPF5 ZBTB10 ZC3H12D ZEB1 ZNF165 ZNF555 ZXDB

Down-regulated or lower (250):
RBCK1, FEZ1, ADARB1, KCNK5, XCL1, ATP6V0D1, EFHD2, STUB1, CD72, TBC1D20, RBM42, KIR2DL4, EOMES, ENO1P1, SLAMF7, HLA-DRB1, BCR, DDT, ICAM1, METRNL, SSR2, PIK3AP1, GZMK, ELOF1, HBA1,
RAB11FIP3, NR4A1, KLRC4-KLRK1, SLC4A4, CALR, UBB, ZNF853, ZNF324, RGS3, SERTAD1, GPX4, GZMH, CNP, ARHGAP25, CCL3, SLAMF8, TAGAP, CTSW, HLA-DQB1, CHST12, CADM1, RIN3, BATF3, SNTB1, ST3GAL1,
COPE, HES6, POMC, KLRG1, PAM, GZMA, PRF1, APOBEC3F, TESK1, NKG7, FKBP1B, AKT1, KIR2DS4, CD8B, ZEB2, PLEKHO2, CD160, PRKCQ, CST7, KLRC1, RP11-15H20.8, TNFRSF9, PIGT, STYK1, KCTD11,
TYROBP, AOAH, SYTL3, APOBEC3C, RNF5, ABL1, TRGV2, USP11, ELP5, CCL18, VEGFA, LYST, NAB2, PHKG2, KLRC4, DMWD, PPIB, HLA-C, SPRY2, TRGC2, GAPDH, SAMD3, SNTB2, OAZ2, KLRC2,
TIMM17B, HLA-F, APOBEC3G, HERPUD2, SPN, CD244, XCL2, CCL5, SLA2, GIT1, TSEN34, CD7, H2AC19, APMAP, TRGV3, ARPC5L, ORAI1, RAB27A, TRGC1, GPR18, CRTAM, ABI3, RABAC1, INTS5, CCL3L3,
ZNF821, CHAC1, PLEK, PIM1, SLC10A3, GZMB, SPATA2, TM9SF1, H4C11, KIAA2013, HLA-DPB1, TP53I11, CMC1, TRGV8, SELENOW, GBA2, ROMO1, GZMM, CENPM, CTSC, SEMA7A, CCDC107, GFI1, EML2, CHST11,
PSMB6, MXRA7, SETBP1, SIRT2, EDF1, KLRC3, GAS7, IFITM10, CCL4, COL6A2, ADAP1, SEMA4A, CRELD2, ITPRIP, LMAN2, TRGV4, AKNA, FBXL15, HIC1, RNF26, IER5L, KLRK1, RP11-277P12.6, CCL4L2, CREB3,
CD8A, HCST, IGF2R, DTHD1, RCAN2, SMPD1, C1orf21, SEMA4D, RP11-295K3.1, MTFP1, C11orf98, SLC17A9, SDF2L1, SIGLEC17P, NCR1, SLC2A8, HOPX, CHN2, ZSCAN22, FCRL6, ABHD17A, PLCXD2, TNFSF9, YBX3, PDGFD,
RAB5C, CASZ1, HBA2, SGPL1, LITAF, CD27, ELMO2, ITM2C, FOXP4, SCNM1, IL27RA, GOT1, GSTP1, APOBEC3D, AKR1B1, CHRNE, FTL, LPCAT1, CNPY2, TEN1, GGA2, KIR3DL2, VAV1, POMGNT2, SMAGP,
KLRA1P, TMEM150A, GSE1, JMJD6, CD63, SHKBP1, MAP1LC3A, ADAMTS17, SRRT, TNFRSF1A, MGAT1, ARHGAP26, KLRD1, SLA, DUSP2, PECAM1, IVD, TPST2, USB1, GNLY, JAKMIP1, APH1A, SCAND1, GFOD1, WDR83OS

Study: GSE96741
